# 5224221-956

Organism: Homo sapiens
Source: Harmonizome dataset CMAP Signatures of Differentially Expressed Genes for Small Molecules
Set type: small molecule perturbation
Association: gene-small molecule associations by differential expression of gene following small molecule perturbation
Measurement: gene expression by microarray

Increased expression (99):
- ZNF227 (zinc finger protein 227)
- TUFT1 (tuftelin 1)
- FLRT3 (fibronectin leucine rich transmembrane protein 3)
- SOCS2 (suppressor of cytokine signaling 2)
- RAB32 (RAB32, member RAS oncogene family)
- JUN (Jun proto-oncogene, AP-1 transcription factor subunit)
- MBNL2 (muscleblind like splicing regulator 2)
- ARHGEF2 (Rho/Rac guanine nucleotide exchange factor 2)
- VEGFA (vascular endothelial growth factor A)
- NUPR1 (nuclear protein 1, transcriptional regulator)
- DUSP1 (dual specificity phosphatase 1)
- PCK2 (phosphoenolpyruvate carboxykinase 2, mitochondrial)
- MIR22HG (MIR22 host gene)
- INHBE (inhibin subunit beta E)
- MT1HL1 (metallothionein 1H like 1)
- HBEGF (heparin binding EGF like growth factor)
- GADD45A (growth arrest and DNA damage inducible alpha)
- CEBPB (CCAAT enhancer binding protein beta)
- ASNS (asparagine synthetase (glutamine-hydrolyzing))
- CLGN (calmegin)
- PPM1E (protein phosphatase, Mg2+/Mn2+ dependent 1E)
- AKR1C1 (aldo-keto reductase family 1 member C1)
- MAP1B (microtubule associated protein 1B)
- PSPH (phosphoserine phosphatase)
- HLCS (holocarboxylase synthetase)
- LMO4 (LIM domain only 4)
- HSPH1 (heat shock protein family H (Hsp110) member 1)
- TRIB3 (tribbles pseudokinase 3)
- CHAC1 (ChaC glutathione specific gamma-glutamylcyclotransferase 1)
- WDR33 (WD repeat domain 33)
- CRELD1 (CRELD disulfide isomerase 1)
- TES (testin LIM domain protein)
- FYN (FYN proto-oncogene, Src family tyrosine kinase)
- CBX4 (chromobox 4)
- CREM (cAMP responsive element modulator)
- GRB10 (growth factor receptor bound protein 10)
- ETS2 (ETS proto-oncogene 2, transcription factor)
- TNFRSF10B (TNF receptor superfamily member 10b)
- FOSL1 (FOS like 1, AP-1 transcription factor subunit)
- ANXA1 (annexin A1)
- MT1H (metallothionein 1H)
- HSPA1L (heat shock protein family A (Hsp70) member 1 like)
- MAFG (MAF bZIP transcription factor G)
- MT2A (metallothionein 2A)
- RNF6 (ring finger protein 6)
- SH3BGR (SH3 domain binding glutamate rich protein)
- MT1X (metallothionein 1X)
- CD55 (CD55 molecule (Cromer blood group))
- SLC30A1 (solute carrier family 30 member 1)
- ZNF571 (zinc finger protein 571)
- GTPBP2 (GTP binding protein 2)
- BMAL1 (basic helix-loop-helix ARNT like 1)
- H2BC11 (H2B clustered histone 11)
- DDIT3 (DNA damage inducible transcript 3)
- NFIL3 (nuclear factor, interleukin 3 regulated)
- ULBP1 (UL16 binding protein 1)
- AKR1C2 (aldo-keto reductase family 1 member C2)
- KLF4 (KLF transcription factor 4)
- TGIF1 (TGFB induced factor homeobox 1)
- MEF2A (myocyte enhancer factor 2A)
- AKR1C3 (aldo-keto reductase family 1 member C3)
- PMAIP1 (phorbol-12-myristate-13-acetate-induced protein 1)
- HSPA6 (heat shock protein family A (Hsp70) member 6)
- MT1G (metallothionein 1G)
- LARP6 (La ribonucleoprotein 6, translational regulator)
- SLC7A11 (solute carrier family 7 member 11)
- HMOX1 (heme oxygenase 1)
- NSD3 (nuclear receptor binding SET domain protein 3)
- RNF41 (ring finger protein 41)
- TGFB2 (transforming growth factor beta 2)
- BICRAL (BICRA like chromatin remodeling complex associated protein)
- NRCAM (neuronal cell adhesion molecule)
- GPR87 (G protein-coupled receptor 87)
- PPP1R15A (protein phosphatase 1 regulatory subunit 15A)
- MLLT11 (MLLT11 transcription factor 7 cofactor)
- DNAJB1 (DnaJ heat shock protein family (Hsp40) member B1)
- TFE3 (transcription factor binding to IGHM enhancer 3)
- ETV5 (ETS variant transcription factor 5)
- CEP164 (centrosomal protein 164)
- KLF6 (KLF transcription factor 6)
- GEM (GTP binding protein overexpressed in skeletal muscle)
- ATF3 (activating transcription factor 3)
- PIP5K1A (phosphatidylinositol-4-phosphate 5-kinase type 1 alpha)
- DNAJB4 (DnaJ heat shock protein family (Hsp40) member B4)
- SLC1A4 (solute carrier family 1 member 4)
- OSGIN1 (oxidative stress induced growth inhibitor 1)
- SAMD4A (sterile alpha motif domain containing 4A)
- MT1F (metallothionein 1F)
- CTH (cystathionine gamma-lyase)
- DDIT4 (DNA damage inducible transcript 4)
- MAP1LC3B (microtubule associated protein 1 light chain 3 beta)
- CEBPG (CCAAT enhancer binding protein gamma)
- AMOTL2 (angiomotin like 2)
- BAX (BCL2 associated X, apoptosis regulator)
- DUSP3 (dual specificity phosphatase 3)
- BCL2L11 (BCL2 like 11)
- RGS20 (regulator of G protein signaling 20)
- TSC22D3 (TSC22 domain family member 3)
- NEAT1 (nuclear paraspeckle assembly transcript 1)

Decreased expression (99):
- ACKR3 (atypical chemokine receptor 3)
- ADGRA3 (adhesion G protein-coupled receptor A3)
- ALKBH4 (alkB homolog 4, lysine demethylase)
- ANKRD10 (ankyrin repeat domain 10)
- ARB2A (ARB2 cotranscriptional regulator A)
- ASF1B (anti-silencing function 1B histone chaperone)
- BAHD1 (bromo adjacent homology domain containing 1)
- BAK1 (BCL2 antagonist/killer 1)
- BRINP3 (BMP/retinoic acid inducible neural specific 3)
- BTBD2 (BTB domain containing 2)
- C14orf132 (chromosome 14 open reading frame 132)
- C2CD2 (C2 calcium dependent domain containing 2)
- CBFA2T3 (CBFA2/RUNX1 partner transcriptional co-repressor 3)
- CCNE1 (cyclin E1)
- CCNE2 (cyclin E2)
- CERK (ceramide kinase)
- CHST12 (carbohydrate sulfotransferase 12)
- CNNM4 (cyclin and CBS domain divalent metal cation transport mediator 4)
- COX16 (cytochrome c oxidase assembly factor COX16)
- CROT (carnitine O-octanoyltransferase)
- CYP1A1 (cytochrome P450 family 1 subfamily A member 1)
- DIP2A (DIP2 acetate--CoA ligase A)
- DNA2 (DNA replication helicase/nuclease 2)
- DTL (denticleless E3 ubiquitin protein ligase adapter)
- EFNA3 (ephrin A3)
- EGR3 (early growth response 3)
- ELF3 (E74 like ETS transcription factor 3)
- ERCC6L (ERCC excision repair 6 like DNA helicase)
- FA2H (fatty acid 2-hydroxylase)
- FAM111A (FAM111 trypsin like peptidase A)
- FAM30A (family with sequence similarity 30 member A)
- FASTKD5 (FASTK mitochondrial RNA regulator 5)
- FBRS (fibrosin)
- FEN1 (flap structure-specific endonuclease 1)
- FMO4 (flavin containing dimethylaniline monoxygenase 4)
- FOXC1 (forkhead box C1)
- GEMIN6 (gem nuclear organelle associated protein 6)
- GMIP (GEM interacting protein)
- GPR19 (G protein-coupled receptor 19)
- H2BC10 (H2B clustered histone 10)
- HLA-DRB1 (major histocompatibility complex, class II, DR beta 1)
- HOXA5 (homeobox A5)
- HOXC13 (homeobox C13)
- HPS6 (HPS6 biogenesis of lysosomal organelles complex 2 subunit 3)
- HTRA1 (HtrA serine peptidase 1)
- IFT22 (intraflagellar transport 22)
- IP6K2 (inositol hexakisphosphate kinase 2)
- ITGA2 (integrin subunit alpha 2)
- KHDC4 (KH domain containing 4, pre-mRNA splicing factor)
- KIAA0894
- KLHL26 (kelch like family member 26)
- LAMA3 (laminin subunit alpha 3)
- LCP1 (lymphocyte cytosolic protein 1)
- LGR4 (leucine rich repeat containing G protein-coupled receptor 4)
- MAGEF1 (MAGE family member F1)
- MAMLD1 (mastermind like domain containing 1)
- MAPK12 (mitogen-activated protein kinase 12)
- MAPKAP1 (MAPK associated protein 1)
- MED24 (mediator complex subunit 24)
- MEIS1 (Meis homeobox 1)
- MMD (monocyte to macrophage differentiation associated)
- MOGS (mannosyl-oligosaccharide glucosidase)
- MPPED2 (metallophosphoesterase domain containing 2)
- MYLIP (myosin regulatory light chain interacting protein)
- NPY1R (neuropeptide Y receptor Y1)
- NR2F2 (nuclear receptor subfamily 2 group F member 2)
- NT5DC2 (5'-nucleotidase domain containing 2)
- PCNA (proliferating cell nuclear antigen)
- PEX11A (peroxisomal biogenesis factor 11 alpha)
- PLCXD1 (phosphatidylinositol specific phospholipase C X domain containing 1)
- PODXL (podocalyxin like)
- PRKCD (protein kinase C delta)
- PRR15L (proline rich 15 like)
- PTPRE (protein tyrosine phosphatase receptor type E)
- RAPGEFL1 (Rap guanine nucleotide exchange factor like 1)
- RASSF7 (Ras association domain family member 7)
- RBL1 (RB transcriptional corepressor like 1)
- RBM12 (RNA binding motif protein 12)
- RECQL4 (RecQ like helicase 4)
- RIBC2 (RIB43A domain with coiled-coils 2)
- SALL2 (spalt like transcription factor 2)
- SGK1 (serum/glucocorticoid regulated kinase 1)
- SKP2 (S-phase kinase associated protein 2)
- SLC35C1 (solute carrier family 35 member C1)
- SLC6A14 (solute carrier family 6 member 14)
- SMAD7 (SMAD family member 7)
- SOX9 (SRY-box transcription factor 9)
- STARD13 (StAR related lipid transfer domain containing 13)
- SULT2B1 (sulfotransferase family 2B member 1)
- SUOX (sulfite oxidase)
- SUZ12P1 (SUZ12 pseudogene 1)
- TM7SF3 (transmembrane 7 superfamily member 3)
- TMEM183A (transmembrane protein 183A)
- UNC119B (unc-119 lipid binding chaperone B)
- WDR46 (WD repeat domain 46)
- WRAP73 (WD repeat containing, antisense to TP73)
- ZBED8 (zinc finger BED-type containing 8)
- ZMAT3 (zinc finger matrin-type 3)
- ZNF669 (zinc finger protein 669)
